Gene set: BRD-K78599730_manumycin A_MCF7_24.0_h_9.08_um
Species: Homo sapiens
Database: Harmonizome dataset LINCS L1000 CMAP Signatures of Differentially Expressed Genes for Small Molecules
Set type: small molecule perturbation
Association: gene-small molecule associations by differential expression of gene following small molecule perturbation
Measurement: gene expression by L1000 assay

Increased expression (25):
- 1060P11.3
- ABCA1 (ATP binding cassette subfamily A member 1)
- ADAM10 (ADAM metallopeptidase domain 10)
- AKR1C1 (aldo-keto reductase family 1 member C1)
- AMIGO2 (adhesion molecule with Ig like domain 2)
- CCL5 (C-C motif chemokine ligand 5)
- CD24 (CD24 molecule)
- CTSL (cathepsin L)
- CYP4B1 (cytochrome P450 family 4 subfamily B member 1)
- DDIT4 (DNA damage inducible transcript 4)
- ETS2 (ETS proto-oncogene 2, transcription factor)
- HMOX1 (heme oxygenase 1)
- IGF2BP3 (insulin like growth factor 2 mRNA binding protein 3)
- JAG1 (jagged canonical Notch ligand 1)
- RAP1GAP (RAP1 GTPase activating protein)
- SLC7A11 (solute carrier family 7 member 11)
- SMAD3 (SMAD family member 3)
- SNAI2 (snail family transcriptional repressor 2)
- SRGN (serglycin)
- TGFBI (transforming growth factor beta induced)
- TGM2 (transglutaminase 2)
- TM4SF1 (transmembrane 4 L six family member 1)
- TXNRD1 (thioredoxin reductase 1)
- WNT5A (Wnt family member 5A)
- ZFP36L1 (ZFP36 like 1 zinc finger CCCH-type)

Decreased expression (41):
- STMN1 (stathmin 1)
- PLK1 (polo like kinase 1)
- ADD3 (adducin 3)
- PTTG1 (PTTG1 regulator of sister chromatid separation, securin)
- CXCL12 (C-X-C motif chemokine ligand 12)
- CDC25A (cell division cycle 25A)
- MUC1 (mucin 1, cell surface associated)
- FEN1 (flap structure-specific endonuclease 1)
- GTSE1 (G2 and S-phase expressed 1)
- MAD2L1 (mitotic arrest deficient 2 like 1)
- CENPU (centromere protein U)
- ATAD2 (ATPase family AAA domain containing 2)
- UBE2S (ubiquitin conjugating enzyme E2 S)
- KIF20A (kinesin family member 20A)
- KIF2C (kinesin family member 2C)
- GINS2 (GINS complex subunit 2)
- TOP2A (DNA topoisomerase II alpha)
- CCNF (cyclin F)
- UBE2C (ubiquitin conjugating enzyme E2 C)
- PSRC1 (proline and serine rich coiled-coil 1)
- SLC4A4 (solute carrier family 4 member 4)
- MKI67 (marker of proliferation Ki-67)
- HELLS (helicase, lymphoid specific)
- E2F8 (E2F transcription factor 8)
- POLR2L (RNA polymerase II, I and III subunit L)
- BIRC5 (baculoviral IAP repeat containing 5)
- MCM7 (minichromosome maintenance complex component 7)
- BARD1 (BRCA1 associated RING domain 1)
- H2AX (H2A.X variant histone)
- TTK (TTK protein kinase)
- RRM2 (ribonucleotide reductase regulatory subunit M2)
- AURKB (aurora kinase B)
- DCK (deoxycytidine kinase)
- PBK (PDZ binding kinase)
- PRKAR2B (protein kinase cAMP-dependent type II regulatory subunit beta)
- DTL (denticleless E3 ubiquitin protein ligase adapter)
- NUSAP1 (nucleolar and spindle associated protein 1)
- RACGAP1 (Rac GTPase activating protein 1)
- ASF1B (anti-silencing function 1B histone chaperone)
- HOXC6 (homeobox C6)
- CENPA (centromere protein A)
